CISH
Homo sapiens, Harmonizome dataset LINCS L1000 CMAP CRISPR Knockout Consensus Signatures

cytokine inducible SH2-containing protein. The protein encoded by this gene contains a SH2 domain and a SOCS box domain. The protein thus belongs to the cytokine-induced STAT inhibitor (CIS), also known as suppressor of cytokine signaling (SOCS) or STAT-induced STAT inhibitor (SSI), protein family. CIS family members are known to be cytokine-inducible negative regulators of cytokine signaling. The expression of this gene can be induced by IL2, IL3, GM-CSF and EPO in hematopoietic cells. Proteasome-mediated degradation of this protein has been shown to be involved in the inactivation of the erythropoietin receptor. Multiple transcript variants encoding different isoforms have been found for this gene. [provided by RefSeq, Aug 2008] (NCBI Entrez Gene Database, 1154)

Link: https://ncbi.nlm.nih.gov/gene/1154
Set type: gene perturbation
Association: gene-gene associations by differential expression of gene A following perturbation of gene B
Measurement: gene expression by L1000 assay

Increased expression (250):
MX1, ISG15, TXLNA, RGS5, IFIT1, ENPP2, INSR, CXCL14, BST2, STAT3, CFH, GAB2, MSLN, OAS3, ESR1, MTUS1, IFI27, SPINK1, NPTX2, SCNN1A, MYRF, AMDHD2, FIS1, SLC38A1, HSPA1A,
PLAAT3, FGFR1, AMIGO2, EEF1A2, LGALS4, MFAP5, ARNT2, DNAJA3, GAS6, BRD4, PTGIS, MYO1D, LY6E, TACC2, TNIP1, MYH11, CCND3, SLPI, AKAP8, NSG1, FCHO1, DSG1, OAS1, HOXC6, FILIP1L,
DOCK9, PLK1, BMP2, RABEP2, ADIRF, SP110, CA2, CPT1A, KLF6, NNMT, VWF, ITIH5, MYH10, SLCO3A1, L1CAM, TM4SF4, CDIPT, SLC20A1, HERC6, HERC5, MYBL2, DTX4, VCP, ACTN4, SLC31A2,
BHLHE41, PLA1A, MVP, LAMB3, MMP2, COL15A1, BRCA1, PRDX2, CIAO3, FAM50A, TUBA4A, PTPN3, NUDC, AOPEP, BCAR3, ZMYND8, PIK3C2B, SULT1C2, PKP4, EDN3, CDKN1A, PARP12, DSC1, PRKD2, MAP7D1,
MAP7, MGAT4B, SERPING1, GAREM1, AOC3, WDR7, EZR, ADAR, IFIT3, CALML5, EIF4G1, C7, ALDOA, SCUBE2, DHCR24, TAP1, FBXO2, RETREG1, HSPB8, ANO1, TWIST1, KLF5, IL1R1, IFI6, PCK1,
PLLP, TRIM14, PPFIBP2, TFAP2C, PPL, C4BPA, PTGER3, MGLL, SLCO4A1, MCM7, TCOF1, SEMA3C, INAVA, PLXNB1, NVL, IGF1, PLEKHA5, LRRFIP1, GOLM1, ANKRD11, NR2F6, TSC2, EPHA2, RSAD2, RBPMS,
CD320, MCL1, PSMC3, ALDH1A1, USP22, HYOU1, FKBP4, TENT4A, ADGRE5, WBP4, DRAM1, TMEM204, SKIC2, ZDHHC11, SDC4, ARHGEF4, COL16A1, CTBP2, KPNA6, ELAC2, WWC1, CDCA3, ANKLE2, CDV3, RUFY2,
PLXNA1, TSR3, ACD, NXN, FLII, GULP1, TNFRSF10B, CES1, INA, FGFR2, ZNF281, KPNB1, GRHPR, CRP, CDA, MAPKAPK2, FBXW7, HOXB6, STAT1, SHC1, KLK10, PKD1P1, SLC67A1, MX2, ARG2,
ETS2, CCL19, SLIT2, TUFM, CASP10, LGALS3BP, SFTPB, GNAI1, RBM6, NCK2, F5, MAST4, STXBP2, DGLUCY, SORBS3, WDR13, CCN2, PIM2, TMCC1, MUC5B, SST, DUSP7, MGRN1, CARD10, LDLR,
SPINT1, ZNF395, GTSE1, LPCAT1, HNRNPA1, CTSL, TFF1, DDX21, FA2H, CHAF1A, DEGS1, PSMD2, HSPB1, NFATC2IP, ASS1, RRAD, PAFAH1B1, MPRIP, JMJD6, COL14A1, GRB14, GCNT3, MMP3, CPNE1, RBM5

Decreased expression (250):
LTF TMEM158 KRT19 SLC15A2 SERPINB2 FABP7 CHI3L2 SERPINE2 SSBP2 TIMM22 KYNU TUBB2A RPS5 RHOBTB3 HS2ST1 GABRP CSTA ZIC1 LGALS1 NREP ITM2A GPM6A IKBKE LGALS3 CYP1B1
P4HA1 CNN3 FABP5 GALNT1 PSMD10 MYB HNMT POSTN PLCB1 PRKAR2B S100A8 LRRC17 ALOX5AP MMP12 EDEM3 SCN3A ENC1 BCL2A1 AGT S100A9 PDP1 TSPAN6 DCK SLN IL2RG
LPAR6 PTK2B CNR1 LSP1 TTN CHI3L1 PHLDA1 GFAP APOBEC3G SLC16A4 GLIPR1 EFEMP1 APOC2 MYBPC1 TSPAN7 TSPAN31 BIN2 SDHAF3 VTCN1 KMO LY86 NAV3 NIBAN1 TMEM14A SPTSSA
CD59 PITX3 COLEC12 ID4 HBD NAMPT PTPN22 KRT15 CD69 RTN2 FGR RUBCNL ATP8B4 MB RGS4 C1orf54 ITGAE PTGER4 STK38L NXT2 NES CORO2B SMURF2 NMD3 PAPSS1
MAL ADK DDX11 GCLC RNASE6 SAT1 IGFBP5 SLC4A4 ATXN1 NGRN TMEM168 CEP15 GAP43 PPM1H TNC NRN1 NPY ATP8A1 CRYAB GPR65 ARB2A GLUL MARCKS COCH HDDC2
TARP NRCAM CD86 LARS1 RALB SKP1 CD3D PKIA RCBTB2 GPM6B LPXN LEPR PTPN7 GALC S100B ALOX5 LCK SERPINA3 FGF1 ADAM9 SELENOF XYLT1 PTN DPY19L2P2 OSBPL8
HPGDS CCNB1IP1 PCP4 GGH CYP1A1 AMACR TCEAL1 ACTR2 SELL ANXA2P2 LCP2 PCLAF SLC5A6 PJA2 SH3YL1 LYN ALDH7A1 EREG CCL20 EFNB2 WWTR1 TEX30 CSRP3 CD3E CCL5
GPR183 FOXC1 AP1S2 ASF1A ZNF22 GSAP STAC HCLS1 HMGB2 COMMD10 EXTL2 TLK2 ANXA1 H2AC25 GTF2A2 KRT5 HMGN4 POLB JARID2 IDO1 PKIG FCN1 CD83 DRC9 NMB
EYA2 KLF10 B3GNT2 MCTP1 SLC1A3 CD300A NPC2 NUSAP1 CAPG DLK1 MRPL40 TMEM14B RLIG1 ARPC5 ATP13A3 CD84 PTPRO MAD2L1 SLC2A10 CEMIP NR1D2 TM4SF1 ATP2C1 ADM RASGRP1
TSPO CASC3 DET1 SMYD3 VCAN NTS ITGAM RGS10 NRIP3 ARL4C AQP4 DCP2 SATB2 LCP1 SLC2A3 SMAD5 MPC2 APOA2 LGR5 ACTR3 SORT1 ACTA1 GYPC NID2 NDP
